CPC006 NCIH2073 6H-2,5-dideoxyadenosine-10.0
Homo sapiens, Enrichr library LINCS L1000 Chem Pert

Set type: genes differentially expressed after treatment with a drug or compound
Resource: https://clue.io/

Up-regulated or higher (105):
ALDH7A1, AK2, HTR5A, SERPINA6, RASGRP2, C1orf54, ELK1, ARHGAP35, NRXN2, AKAP13, PLD1, ANK2, L1CAM, ITGA2B, CCNH, KHDRBS3, AHCYL2, AK4, MAPKBP1, CTBP2, ARL6IP4, PRY, SEC61A2, COA1, ZNF821,
GLRA2, ZP2, PPFIBP2, ANXA2P2, ZZZ3, TAF1A, CPNE3, CHM, HLTF, ZNRF4, CDC42, ANGEL2, AP2S1, IRF5, PIK3R3, KCNK5, AP2B1, HLF, CMPK1, PPP6R1, ZNF84, DAP, KLF3-AS1, IDUA, PLEKHH3,
AIF1, HOXA10, KCNS3, SNTB2, SLC26A1, KPNA6, ALPG, CASP1, SPICE1, APOE, ADCY2, HYAL4, ORC1, PTPRA, PRPF18, RAD50, MARCKS, NSUN7, CCR2, BCKDHB, KLK3, LAMA2, ATP2A3, OPRM1, ATP9A,
GAR1, ITPK1, NPHS2, PGRMC1, ZNF839, CAP2, KRT31, DCTD, KBTBD11, ATP2B2, TMT1A, FTSJ1, TNPO2, POLR1HASP, IVD, DIAPH1, ZZEF1, PRKG1, ITM2B, ACKR4, MAU2, RREB1, CELF2, KAT7, KCNS1,
ECE2, PRAMEF11, LAMB4, DKFZP434A062, CASP10

Down-regulated or lower (92):
AASS, ADGRE5, ADH7, AGRN, ALAS1, ALOX5AP, ANKRD12, AP1M2, AP1S1, APOL5, ARID5B, ARPC2, BBLN, BMP1, BNC2, BORCS6, BZW1, CACNG4, CAMK2A, CASKIN2, CASP2, CCNC, CD81, CELSR3, CEP135,
CEP57, CES1, CFHR4, CHML, CHRNA3, CINP, CLN3, CNOT6, COL11A2, COL4A4, CPNE6, CPOX, CREBBP, CRIPT, CYP4A11, DAG1, DCAF11, DNAJC22, DOCK6, DOCK9, DSN1, DUSP22, EAF2, EEF1D, EIF2B3,
EIF3M, EP300, EPHA7, EPS8L2, ERLIN1, ESR1, FAM135A, FOXF1, FYN, GPR22, GRIN1, HDGFL3, HHEX, HPRT1, HUWE1, ICOS, IDH2, IFRD1, ITCH, KAZN, KXD1, LDAH, LMF2, MMP2, NOTCH1,
NRTN, PIK3R4, POLG2, RFC2, RREB1, SH3BP5, SNX6, STK10, TBC1D1, TGFBR2, TNFRSF21, TOPBP1, UBE3B, UBE3C, WASHC3, ZBED8, ZWILCH
